Organism: Homo sapiens
Source: Harmonizome dataset LINCS L1000 CMAP Signatures of Differentially Expressed Genes for Small Molecules
Set type: small molecule perturbation
Association: gene-small molecule associations by differential expression of gene following small molecule perturbation
Measurement: gene expression by L1000 assay

Increased expression (20):
- ALDOC (aldolase, fructose-bisphosphate C)
- APOB (apolipoprotein B)
- AREG (amphiregulin)
- CD55 (CD55 molecule (Cromer blood group))
- DHCR7 (7-dehydrocholesterol reductase)
- DNAJC12 (DnaJ heat shock protein family (Hsp40) member C12)
- FDFT1 (farnesyl-diphosphate farnesyltransferase 1)
- FOS (Fos proto-oncogene, AP-1 transcription factor subunit)
- INSIG1 (insulin induced gene 1)
- ITM2A (integral membrane protein 2A)
- LDLR (low density lipoprotein receptor)
- MAPT (microtubule associated protein tau)
- MSMO1 (methylsterol monooxygenase 1)
- PCK2 (phosphoenolpyruvate carboxykinase 2, mitochondrial)
- SCD (stearoyl-CoA desaturase)
- SLC1A1 (solute carrier family 1 member 1)
- SLC2A3 (solute carrier family 2 member 3)
- SLC38A1 (solute carrier family 38 member 1)
- SLC67A1 (solute carrier family 67 member 1)
- TCIM (transcriptional and immune response regulator)

Decreased expression (5):
ADI1, CCL2, CKS2, HTRA1, NETO2

Gene list: BRD-K56277358_MGCD-265_A549_24_h_10_um
